Gene set: Methotrexate-27 mg/kg in Corn Oil-Rat-Kidney-3d
Species: Rattus norvegicus
Database: Enrichr library DrugMatrix
Set type: genes differentially expressed in rat or human cells and tissues after a compound
Resource: https://ntp.niehs.nih.gov/drugmatrix/

Up-regulated or higher (273):
Abt1, Acaa2, Acadl, Acox1, Adh1c, Adora3, Auh, Ahcy, Akr1b1, Aldh6a1, Amfr, Ankrd13c, Anxa1, Araf, Arfgap3, Aspg, Atp2b1, Atp6ap2, Atp6v1f, Atp6v1h, Banf1, Bdh2, Bola1, C1qc, Capn15,
Ccn2, Ccr5, Cd63, Cdc50a, Cdc50b, Cdh1, Cdo1, Cebpd, Cert1, Chd1l, Chdh, Chmp6, Chpt1, Cib1, Clcnka, Cldn3, Clta, Cnn3, Comt, Cotl1, Cp, Cpq, Cpt1a, Creld2, Cryab,
Csrp1, Ctsf, Ctsh, Cyp2e1, Dab2ip, Dcn, Ddi2, Decr1, Derl1, Dgat2, Diaph1, Dis3l, Dnaja2, Dpp4, Dpys, Dsp, Dstn, Dusp3, Echs1, Ehhadh, Eif3g, Eif3h, Eif4a1, Emc3, Eps8,
Etf1, Ethe1, Etnk1, Ewsr1, Ezr, Fam180a, Fam20c, Farsb, Fbl, Fbxo22, Fh, Fhl1, Fkbp5, Ftcd, Fth1, Fxyd2, Gamt, Gclm, Gda, Ggh, Ghdc, Gk, Glod5, Glyatl2, Gnmt,
Gnpnat1, Gucy1b2, Haao, Hadh, Hdac6, Herpud1, Hipk1, Hmga2, Hmgb1, Hmgn1, Hrg, Hsd17b10, Hspa5, Ibsp, Immt, Inhbe, Ipmk, Irf2bpl, Jade1, Kctd1, Khk, Klk1b3, Lamtor2, Ldha, Ldhal1,
Ldhb, Lgals3, LOC103690178, LOC494529, LOC679725, Mccc1, Mepce, Mfn1, Mgat3, Mgp, Mgst1, Mmp2, Mrpl43, Mrps35, Mtarc2, Mtmr11, Mtss1, Nat8f3, Ndel1, Nedd4l, Nherf1, Nit2, Nlgn2, Nlrp6, Nop53,
Npm1, Nrbp2, Nudt4, Nupr1, Odc1, Osgin1, Ostf1, Pacsin2, Papss2, Pbld1, Pck1, Pdcd2, Pecr, Pex5, Pgam1, Pgap6, Pklr, Plekhb2, Plpbp, Pnpla2, Pnrc2, Popdc2, Ppp1cb, Ppp2ca, Prodh1,
Prrt1, Psmb4, Ptcd3, Ptges, Pts, Pttg1ip, Rab17, Rab29, Rapgef5, Rbm39, Ren, Retsat, Rfc1, RGD1561181, RGD1564906, Rida, Rita1, Rpl10, Rpl10a, Rpl23, Rpl32, Rpl35a, Rps10, Rps11, Rps15,
Rps17, Rps20, Rps3a, Rps5, Rps6, Rps7-ps20, Rps8, Rpsa, Rsl1d1, RT1-DMb, Rwdd4, S100a4, Sae1, Scn4a, Sds, Serping1, Slc13a2, Slc25a25, Slc25a30, Slc27a2, Slc38a2, Slc45a3, Slc6a12, Slc6a18, Slco1a1,
Slco4a1, Snx5, Son, Spcs3, Spp1, Spp2, Sptbn1, Srsf11, Srsf5, Stard10, Stat3, Stt3b, Sult1a1, Sult1c2a, Tacr1, Tacstd2, Tagln2, Tff3, Tgoln2, Tmed9, Tmem176a, Tmem252, Tmem82, Tmub1, Tnf,
Tns1, Tpt1, Trap1, Tsc22d1, Tsc22d3, Tsc22d4, Txndc12, Txnip, Ube2b, Ubl3, Umod, Uqcrc2, Use1, Usp2, Utp3, Vegfa, Vps51, Wbp1l, Wdr13, Xpo1, Ybx1, Ywhah, Zfp746

Down-regulated or lower (327):
Aadat, Abhd14b, Acly, Acsm2, Acta2, Actl6a, Acyp1, Adamts1, Adi1, Agxt2, Aif1, Akr1a1, Akr7a3, Alas2, Ankrd10, Ankrd17, Anp32e, Anpep, Ap2m1, Apcs, Apoo, Arhgef12, Arid2, Arl6, Arpc1a,
Aspa, Atp5f1a, Atp5f1c, Atp5mc1, Atp5mc3, Atp5pb, Babam2, Bcap31, Bckdk, Bend5, Bex3, Bkgd, Bola3, Bpnt1, Bri3, Bsg, Btg2, C13h1orf115, C18h18orf32, Calm3, Calml4, Camk2n1, Cbx6, Ccdc126, Cdc42,
Ces1c, Ces1e, Chchd3, Cisd1, Clpx, Cltc, Cltrn, Cmbl, Cndp1, Coa4, Coa5, Col4a5, Col6a3, Cops9, Coq7, Cox14, Cox7b, Cpsf4, Crtap, Crym, Ctbp1, Ctdsp1, Cwc27, Cx3cl1, Cxcl12,
Cxcl16, Cxxc5, Cyb5b, Cycs, Dao, Dcxr, Ddc, Defb1, Degs1, Dhrs3, Dio1, Dlat, Dmac1, Dnajc15, Dnpep, Dph3, Dpp7, Dram2, Dus1l, Dusp7, Eef1b2, Egf, Ehd1, Eif5, Eln,
Enpep, Ephx2, Erp29, Fads1, Fahd1, Fbln5, Fbxw5, Fn3k, Folr1, Fos, Fuom, Furin, G0s2, G6pc1, Gabarap, Galnt11, Gatm, Gclc, Gdi2, Glb1, Glmp, Glul, Gpx3, Grhpr, Gsta2,
Gsta3, Gstp1, Gstt3, Hao2, Hexa, HIST1H4B, Hnrnpm, Hsbp1, Hsd11b2, Hspa8, Hspe1, Iah1, Idi1, Igfbp5, Igsf11, Itm2c, Jun, Kcna2, Kgd4, Kifc1, Klc1, Pnp, Lactb2, Lamp1, Lamtor1,
Lamtor4, Ldhd, Lgals3bp, LOC302085, LOC685548, LOC690109, Lrpap1, Lsm10, Ltbp4, Maf, Manba, Marcks, Mbd3, Mcrip2, Me1, Micos10, Mogs, Mpc1, Mrfap1, Mrpl16, Mrpl17, Mrpl28, Mrpl41, Mrps16, Mrps24,
Mrps25, Mrps33, Msmo1, Msrb1, Ncbp1, Ndrg1, Ndufa3, Ndufa5, Ndufaf8, Ndufb10, Ndufb11, Ndufb5, Ndufb8, Nedd8, Nid2, Ninj1, Nit1, Nnt, Nr2f6, Nrep, Nudt16l1, P4hb, Pabir1, Pacc1, Pah,
Palm2akap2, Papss1, Park7, Parp16, Pcbp1, Pccb, Pcolce, Pdcd6ip, Pde6d, Pdia3, Pfdn1, Phb2, Phf21a, Pkig, Plac8, Pllp, Podxl, Ppa1, Ppp1cc, Ppp1r1a, Prc1, Prdx2, Prelid1, Prkra, Prmt2ip,
Prodh2, Prph, Prpsap2, Prxl2b, Psmb10, Psmb3, Psmb7, Psmd2, Psmd4, Psme1, Psph, Pyroxd2, Ranbp1, Rarres2, Rbbp7, Rbis, Rbm8a, Rbp1, Rexo2, RGD1565157, Rhcg, Rhoc, Rnase4, Rnf10, Rnf7,
Rnls, Rpl6, Rps19, RT1-Da, Rybp, S100a16, Samm50, Sc5d, Scnm1, Scoc, Sdhb, Sdhd, Selenof, Selenop, Sert1, Sesn1, Sf3b2, Skap2, Slc16a1, Slc17a5, Slc22a1, Slc22a18, Slc25a4, Slc25a45, Slc35b3,
Slc37a4, Slc3a1, Slc6a8, Slc7a12, Slc7a7, Slco2b1, Smad5, Snw1, Snx3, Sod1, Sostdc1, Sparc, Spats2, Stip1, Stmn1, Stmp1, Sub1, Tbca, Tfrc, Tgm2, Thada, Tmem126a, Tmem134, Tmem14c, Tmem205,
Tmem256, Tmlhe, Tmpo, Tnfrsf9, Tollip, Trappc1, Trappc2l, Trim35, Tsen34, Tst, Tuba1b, Tubb4b, Tubb5, Txn1, Tyrobp, Uap1l1, UGT1A6, Upb1, Uqcc2, Uqcrh, Usp5, Vdac2, Vps29, Washc3, Wdr83os,
Zfand6, Zfp469
